Silenced gene: IFI27L1
Species: Homo sapiens
Database: CM4AI KOLF21J CRISPRi Gene Perturbation Atlas, Harmonizome

Up-regulated genes (418):
SGPP1, SIX2, PSEN2, MICOS10-NBL1, SAMD10, ADCY7, ARC, PRR16, TLL1, YOD1, DDX39B, CABP1, GRHL1, MAP3K6, MRGPRF, ZNF804B, ABLIM2, MCM10, COX6B2, ZNF469, NHP2, KCNAB1, H1-10, TBC1D2B, BRD10,
FLT4, ANKRD52, TUSC1, KANK3, ETV3, BRD8, CPN1, ADGRL4, EXOC7, SLC37A2, PHYH, C10orf88, SNX22, CBLN1, RAMACL, TRIM17, PABPC5, PTK6, HPSE, SBSPON, LMBRD1, IL17RC, TMEM61, DPRX, TPGS1,
SETD9, STAG3, ALX4, FAM53A, METTL3, PCOLCE, ARHGEF6, SLC35A2, EXOC8, NUP54, IGF1R, DACT2, AK8, NEURL4, RCAN2, GABRB2, BMS1, CELF5, GPA33, CCDC181, NPM2, ANKRD13A, RSPH14, DNAI7, PCSK6,
CDH15, PLOD3, SMAD9, LINGO1, GALNTL6, CFAP46, CRIM1, NCAN, CXCL5, MOCS2, TRIM9, ALG3, PI15, IRAK1BP1, ETFBKMT, DDX51, XIRP2, DEPDC4, CXorf38, ZNF571, CSGALNACT1, C2CD2, GANC, SPATA6L, CDK5RAP1,
MARCHF4, MAJIN, HSPB8, MAFF, CD300A, RAPGEF4, CBX7, FAIM, ZNF391, AHR, SPINK6, GDF5, RAB4A, MAFA, CPNE8, RSPH10B2, MAPK14, RGL1, TM2D3, SLC1A1, TRPC6, KIAA0319, KLHDC9, FBXO43, SLC60A1,
PGAP1, SRM, RAB33A, GRB10, C1orf122, PIGL, PKP4, TTC39A, BBS10, MEF2B, ITLN2, LMLN, TOPORS, ANKRD13B, PLK3, UBXN6, HOXD11, BHLHE41, ESYT2, FASTKD2, AKR1C3, NID2, BMP6, FHAD1, EXOC3L2,
RASGEF1A, THSD1, ZSCAN29, FAM9C, IL1RAPL2, EIF4E3, CLK1, AKR1C1, RASGRP1, C19orf38, CDAN1, BUB1B-PAK6, IRF2BP1, ZNF184, CCNE1, TMEM221, ZSCAN5A, TSBP1, FAM131B, HLA-DOA, GTF2IRD2B, YDJC, MADCAM1, LITAF, IQUB,
EFNA3, PLCXD2, LRP2, UBE2D4, CDH20, TMEM69, MMP14, C19orf85, SYNE1, UBE3A, TP53BP2, NPIPB6, VPS33B, TSKS, CD53, DCLK2, CCDC27, DCDC1, NABP1, HESX1, PLXNA2, DCK, PABPC1L2B, ZNF746, UPK2,
DOK1, PRICKLE4, PLEKHA2, ROMO1, MYLK3, CNTFR, BABAM1, TMLHE, TMEM255B, RNF215, PPWD1, TSEN54, FOCAD, ELAC2, STAC, TMEM200B, PAPLN, DISP2, CFAP300, FRMPD3, ERAP1, GPR27, KLHL17, COA6, ABCD4,
MRPS9, SDR42E1, PORCN, VAMP5, RAB33B, MFSD8, ZNF250, GSAP, IRF6, ZFAND2A, SCN7A, MX1, NBPF14, ZNF25, KCNAB2, LARS1, SIX5, SLC27A2, FEZF1, ADGRD1, CHRNA9, GPR183, DRAXIN, MYRFL, FAM81A,
PSPN, TESK2, SNX7, ATP12A, LCN10, TINCR, STC2, LGALS3BP, ARHGEF28, CENPP, SOCS3, MOB3A, ULK3, ELN, H4C16, EPHA5, RNF208, LYSMD4, SLC26A11, INHA, ZNF347, CTDSPL2, DERL3, ZNF524, FGF23,
RNF213, MMACHC, CYP4X1, ZNF17, ARMC12, LPAR4, SAYSD1, SPATA2L, DNAI4, PPM1M, ACTR2, PCDHA13, MAP4K1, HORMAD2, INPP5J, ADCY6, COL7A1, LGALS4, ANXA3, UBOX5, C17orf100, CPE, MYH9, TEF, DLST,
RPP14, DRC12, H2BC14, RIPPLY2, UGGT2, CUL9, ZNF563, PHEX, LMNTD1, VPS9D1, CLSTN3, ZNF692, FOXO4, NINJ2, VAMP2, PYCR3, VSIG1, PPP1R42, HLA-DQB1, EZH2, LRFN2, TPH1, ENG, PLA2G7, TP53INP1,
MCM2, PPP1R1C, CREB3L3, DOHH, RHOBTB2, EPHA3, C4orf51, ALDH1A3, OOEP, TRMT112, C8orf58, TMA7, NPTX1, CCDC142, METTL25, SNF8, ASF1A, PRKAB2, GBX1, SP110, TAS2R3, SRD5A1, UMAD1, SPMIP8, SOX21,
PCSK5, VIPR2, SLC16A8, HYKK, H2BC10, PRXL2B, TTBK2, SPDYA, CFAP119, TINAGL1, NDUFC1, PHF11, PCDHGA5, TDRD12, MICAL2, CATSPERQ, C9orf153, CYP2J2, EHD2, SLC15A2, OTUD1, CCDC102A, SFT2D3, NPNT, TNPO1,
SLC4A3, PARP11, ZBTB11, ZNF540, FBXL22, AHNAK, SYT7, OR52I2, RDH10, PFDN4, SAP30BP, GPCPD1, CPOX, HPS6, MOK, NR2C2AP, TNXB, NMRK1, TAMALIN, ZNF671, NLRC5, ANGPT4, POLD4, DDX19A, SMYD2,
PCDH7, CD96, SAXO5, NOMO2, AHSP, MICALL2, GNG3, UGT3A1, TBC1D8B, MMP21, PLA2G6, NID1, FBLL1, ASXL3, CUL7, KRT222, MSL3, FAM114A2
